Set: Atazanavir (sulfate)_RPMI-7951
Species: Homo sapiens
Database: Harmonizome dataset Tahoe Therapeutics Tahoe 100M Perturbation Atlas
Description: Atazanavir (sulfate) perturbation in RPMI-7951 cell line (Tahoe Therapeutics)
Set type: drug perturbation
Association: gene-drug perturbation associations by differential expression of gene following drug perturbation
Measurement: gene expression by RNA-seq

Increased expression (100):
FN1, STC1, PGK1, MYH9, HIF1A, PSD3, CEMIP, GBE1, ASPH, GOLGA4, PALM2AKAP2, PDE4D, FAM20C, JARID2, FNDC3B, DOCK5, NAV2, ATP13A3, ATP2B1, AFAP1, NDRG1, MCTP2, DSCAM, COL1A2, FLNB,
ZMYND8, CD44, DNAAF9, ZNF292, CALU, MSN, YEATS2, FMNL2, SETD5, MKI67, NBAS, P4HA2, ITCH, UBR5, PLOD2, KDM3A, FRMD4A, MMP12, NF1, PRRC2C, SBF2, ITGB1, ABCA1, TFPI2, ESYT2,
HM13, HNRNPU, COPA, OGT, NRP1, MAP4K4, TMF1, CLTC, MMP14, EYA1, SEC31A, NRIP1, HMGA2, AGAP1, GFPT1, OGA, MTSS1, AVL9, AFDN, UBA6, ARFGEF1, INHBA, MYO1B, AHNAK, RB1CC1,
FNIP1, PTPN14, TRIO, NUP58, BIRC6, PTK2, DIAPH3, IL1B, ZFAND6, KMT2C, WWTR1, NKTR, SEC23A, LPP, ARHGAP5, NPAS2, DCBLD2, GPCPD1, TMEM39A, GPBP1L1, GIGYF2, ANKRD12, STAT1, PICALM, COL5A1

Decreased expression (100):
GAPDH FTL EGR1 POTEF VIM HSP90AA1 FOSB RPLP1 TMSB10 LOC102724023 IER3 RAB7A CDH13 IFITM3 JUN ANXA2 BZW2 RPS19 YBX1 FOS HLA-B RPS8 ZFP36L1 RYBP RPL28
RPL31 RPL35A TIMP1 LOC112694756 SPARC PDIA3 PFN1 RPL23 GLS2 RPS6 PKM KDM5B SLC2A3 SP100 PTPRG SERPINE1 FTH1 RPS12 ABL2 RPL8 CST3 PFKFB4 PSMA7 RALY LGALS1
IFRD1 HMGB1 CADM1 CXCL8 LPCAT2 RPS5 RPLP2 IER2 SHISA5 ADM TSC22D2 ARIH1 LRRC23 ZSWIM6 RPL36 RPS16 CYB5R3 MAP1LC3B TEX14 HSPH1 CDA NFKB1 BSG S100A10 TKT
POLR2A MYOF LIMA1 HLA-A MMP2 SLIT2 RPL32 FAM162A SLC39A14 TIMP2 LGALS3BP PPDPF NABP1 TIPARP ABTB2 RPS20 RPS4X TGFB1 SH3BGRL3 DDIT4 SCD HSPD1 FGFR1 HMGA1 IRF1
